CRCGN016_MCF10A.WT.HP_24H:P17
Homo sapiens, Harmonizome dataset Carcinogenome Chemical Perturbation Carcinogenicity Signatures

n-nitrososarcosine 32.64 um perturbation at 24 h in MCF10A.WT.HP (Carcinogenome)

Set type: small molecule perturbation
Association: gene-small molecule perturbation associations by differential expression of gene following small molecule perturbation
Measurement: gene expression by L1000 assay

Increased expression (13):
- WFS1 (wolframin ER transmembrane glycoprotein)
- CASP2 (caspase 2)
- STIMATE (STIM activating enhancer)
- TLR4 (toll like receptor 4)
- MDM4 (MDM4 regulator of p53)
- ADO (2-aminoethanethiol dioxygenase)
- MAP7 (microtubule associated protein 7)
- UBE2D1 (ubiquitin conjugating enzyme E2 D1)
- GIMAP4 (GTPase, IMAP family member 4)
- SAR1B (secretion associated Ras related GTPase 1B)
- TBPL1 (TATA-box binding protein like 1)
- NUDT19 (nudix hydrolase 19)
- ANKRD40 (ankyrin repeat domain 40)

Decreased expression (12):
BASP1 TEX10 NPDC1 HSPA8 TUBB6 RXYLT1 TIMP1 EIF3D GDF15 CBR3 KDM3A EIF3L
